# GSE147834 1 V 0 DOXORUBICIN MOUSE

Organism: Mus musculus
Source: Enrichr library RummaGEO DrugPerturbations 2025
Set type: genes differentially expressed after treatment with a drug or compound
Resource: https://rummageo.com/

Up-regulated or higher (1385):
Htra1, Selenom, Il6st, Serping1, Cd79a, Dennd2a, Mrc1, Pink1, Rps3a1, Hnrnpa0, App, Gpc4, Nenf, Ptpdc1, Rpl22l1, Dnajc25, Selenos, Eef1a1, Slamf6, Selenof, Ptgfr, Pgf, Zmiz2, Heg1, Park7, Scara3,
Rgl1, Plaat3, Snrpg, Rpl31, Rere, Sh3pxd2a, Slc10a6, Slc7a8, Lat2, Flnc, Col3a1, Ktn1, Blnk, Olfml1, Prpf4b, Ttc3, Gzma, Ephx1, Cyria, Hspb8, Gfpt2, Gns, Tmsb10, Creb3l1, Csrp2, Frmd4a,
Limch1, Aldh1a2, Pdgfrb, Fibin, Ahnak2, Cox7c, H1f2, Itgav, Zfp667, Dennd4c, Cd38, Lman1, Sulf2, Gabra3, BOD1L1, Mapda, Foxs1, Abca9, Pde3b, Wwc2, Jup, Man1a2, Arhgap12, Podxl, Tcea1,
Klf9, Hmcn2, Zfp36l1, Ssr2, Nectin4, Bsg, Rhoc, Aebp2, Mast4, Slc18a1, Sfrp2, Ppdpf, Slamf8, Scpep1, Aebp1, Pde7b, Creld1, Peak1, Dnm1, Txnip, 2900026A02Rik, Ptprm, Pdia6, Fzd1, Nmb,
Vkorc1, Mmp2, Prpsap1, Aspn, Hsd17b4, Ccnd1, Colec11, Jam2, Pcolce2, Ankrd40, Snx2, Ppp1r9b, Ptgis, Bms1, Ncor2, Washc4, C1qc, Cep112, Slc8a1, Rhoq, Ndufa5, Pls3, Ly6d, Ccdc88a, Mybbp1a,
Crip1, Cryab, Spag9, Dnajc15, Sh2d2a, Asb10, Slc43a2, Col15a1, Macf1, Rps16, Manf, Gngt2, Snx30, Srpx, Cyp19a1, Pigp, Klhl13, Il17d, Sptan1, Hr, Rps27l, Cd302, Ctss, Gpx8, Nkg7,
Ece1, Agap3, Sbds, Nucks1, Dnajb11, Spaca6, Clock, P4ha2, Aggf1, Gpihbp1, Nectin1, Scarb2, Gfra1, Epas1, Ik, Dock6, Entrep1, Ccn1, Dkk3, ZNF449, Ddb1, Gmppa, Sec11a, Pcbp2, Pf4,
Il2rg, Sbf2, Jund, Npr2, Tnxb, Rps20, F13a1, Ddit4, Akap8l, Angptl2, Pcdh9, Rplp2, Mrc2, Myh6, Ncoa7, Septin11, Maf, Thap12, Dcaf8, Fkbp9, KIAA0825, Itsn1, Ccdc171, Samd1, Bst2,
Itgbl1, Slamf9, Kctd17, Clec11a, Vcp, Adap2, Slc50a1, Mb, Ly86, Hsp90b1, Sel1l, Twsg1, Plekha5, Trim44, Mafb, Atf5, Arhgef40, Gpm6b, Tshz1, Cd8a, Hspb1, Ugcg, Trim26, Kcnt2, Il2rb,
Tnni3, Zeb1, Itih5, Fastk, Id3, Ivns1abp, S100a10, Ablim1, C1qtnf2, Atraid, Tram1, Kcna1, Mtnr1b, Cd151, Rpl10a, Eeig2, Igf2r, Kirrel1, Bank1, Twist1, Ccdc80, Ptar1, Nrip1, Myoc, Fcmr,
Pltp, ZNF35, Ppfibp1, Psmb10, Gprasp1, Irag1, Gabarapl1, Pcdh7, Psme1, Clstn1, Aff3, Man1a, Cd8b1, Disp1, Hmgn1, Jade1, Pxdn, As3mt, Wwtr1, Sorbs3, Ltbp1, Txlna, Pamr1, Ston1, Cp,
Trim47, Acp2, Fstl1, Dpt, Tanc2, Tigd2, Tasor, Col4a5, Mrpl52, Frzb, Siglec1, Cma1, Naalad2, Pura, Col5a1, Scyl1, Zmiz1, Twist2, Psmc5, Timp2, Pcolce, Radil, Ptx3, Arhgef19, Cers4,
Medag, Rpl35, Pkig, Tsnax, Mtln, Cyth1, Lrrc17, Rpl34, Hexb, Arsi, Ago3, Cilp, Selenow, Rpn1, Fblim1, Akt3, Ucp2, Rpl26, Ctsa, Akap12, Mtcl2, Erf, Postn, Fbln2, Cys1,
Hspg2, Chordc1, Lrrk1, Fat4, Ppib, Sike1, Rack1, Cdh19, Rad23b, Camk2d, Cbx6, Arhgap20, Tcf12, Rbpj, Smim41, Cpe, Slc16a2, Tsc22d3, Ttc28, Rpl18a, Nckap1, Dusp23, Prdx1, Lacc1, Ifi30,
Plekho1, Ptcd3, Nfib, Gask1b, Rps13, Traf5, Eps15, Dip2c, Ipo9, Mosmo, Batf3, Nr2f2, Eef1a2, Rtraf, Lpxn, Mbnl1, Adamts2, Rpl36, Sgce, Hdac7, Lgals1, Tceal8, Akap9, Ebf2, Fyn,
Rab11fip5, Pmepa1, Arl10, Ezh1, Hjurp, Atp9a, Lyve1, Ecm1, Crtap, Fmod, Spsb1, Sparc, Mllt3, Nsa2, Arhgef25, Col16a1, Dync1h1, Ttn, Axl, Gimap1, Sec23a, Emp1, Tent5a, Spon1, Clip2,
Igfbp3, Acss1, Hpgd, Mical2, Smoc2, Nupr1, Hdgf, Des, Pkia, Col5a3, P3h4, Septin8, Nrp1, Zbtb4, Gm2a, Rbp1, St13, B3galt1, Mfn2, HLA-DQA1, Rpl32, Cdc37, Qpct, Qki, Hspb2,
Blvrb, Tcim, Marcks, Med29, Bccip, Septin2, Suclg1, Snx5, Mtch1, Myl2, Cped1, Aco1, Lix1l, Slc9a9, Chd9, Serbp1, Myef2, Smap1, Adprhl1, Vma21, Pigk, Mink1, Selenop, Creb3l2, Hivep3,
Rabep1, Thbs2, Igf1, Dnah12, Gnai1, Prrc2b, Rgs1, Leng8, Inmt, Nppa, Tmem87b, Ndufa12, Cavin1, Fkbp1a, Caprin1, Camk1d, Ctsc, Mrgprf, Stx12, Rhoj, Cox7b, Ylpm1, Itk, Adamts10, Smarca1,
Abhd12, Plxnb2, Rplp1, Il1r1, Nfic, Trh, ZNF644, Ssc5d, Ptpra, Bcam, Terf2, Tcf21, Ctsb, Eva1b, Lrrc55, Klrk1, Trip10, Lpp, Zfc3h1, Prkaca, Rbms3, Scamp5, Eps8, Pld4, Dlc1,
Islr, Sfrp1, Flrt2, Hmgn3, Tmem65, Slc43a3, Afap1, Tcf7, Cd34, Btaf1, Phax, Rgma, Ankmy2, Apod, Igfbp6, Gstt1, Pdia4, Fat1, Morf4l2, Bco2, Pja2, Mbd3, Rpl37a, Srpx2, Tcp1,
H2ac25, Evl, Cmklr1, Fchsd2, Rps21, Canx, Tnik, Myl3, Tgfbr3, Dusp1, Fosb, Uqcr11, Cfh, Nnmt, Septin4, Fkbp4, Ramp2, Nos3, Ywhaq, Dnajc3, Exoc4, Glul, Rpl14, Lck, Myo9a,
P3h1, Nfe2l1, Pgap4, Dcn, Dag1, Lmna, Cnn3, Pkd2, Eml1, Ace, Parp3, Fkbp5, Dpm3, Brwd1, Adamts6, Capn2, Cep85, Cd226, Rab7b, Nes, Csf1r, Gas2l1, Gopc, Atf7, Plod2,
Cd79b, Decr1, Psd3, Pfdn1, Aldh3a1, Rps17, Zbtb7c, Myl9, Rhbdf1, Magt1, Tjp1, Drap1, Rrbp1, Ddx24, Erln, Ctsz, Oaf, Tagln2, Knop1, Pid1, Ms4a7, Uqcc2, Ciita, Ryk, Gimap8,
Rps19, Clec3b, Epha2, Gbgt1, Tomm7, Gaa, Mxra7, Ptprs, Zfp704, Dab2, Cbr3, Dyrk2, Eif3h, Ggcx, Sec31a, Cyp1b1, Snrpf, Dpysl3, Tgs1, Npas2, Atp2b1, Dock7, Actc1, Ehmt2, Tpm4,
Sash1, Id2, Mrps5, Lama4, Lamb1, Nbeal1, Dagla, Zbtb16, Mdfic, Rbm28, Xrn2, Rora, Ror1, Tgfb2, Luzp1, Ccdc127, P2rx4, Ehd4, Svep1, Cul7, Ngf, Os9, Ly6e, Adam9, Cct6a, Ahsg,
Tmem52, Ccl24, Rnf150, Cenpb, Nedd4, Slc25a4, Aig1, Nucb1, Cytl1, Enpp2, Ret, Pcsk6, Cdc42ep5, Nrep, Camk2n1, Dnajc1, Wfdc1, Dapk1, Cd68, Lgals3bp, Rpl11, Rps27a, Pxdc1, Epsti1, Irf2bpl,
Atp1a1, Fbxo32, C1qtnf6, Ldb3, Matn2, Prelp, Zfp318, Ldlrad4, Msrb3, Ssb, Mesd, Serinc3, Herpud1, Sod1, Emilin1, Kifap3, Prkcq, Npm1, Sec24d, Adamtsl2, Mb21d2, Tpm1, Dclk1, Sspn, Cyp27a1,
Mark1, Bcap31, Cadm3, Ndfip1, Rab11fip2, Col12a1, Sec62, Nbl1, Rassf1, Mmp14, Ntn1, Nhsl1, Eng, Anxa4, Enc1, Cyb5a, Nmt1, Enpep, Rpl19, Acvr1, Afg2a, Cxxc5, Sgk1, HLA-DOB, Scara5,
Clec14a, Itga11, Mfge8, Mip, Col1a1, Rpl24, Cdc42bpb, Fam171a1, Wif1, Atl3, Cblb, Bin1, Plpp3, Myh10, Slc15a2, Vim, Sulf1, Rps7, Nkx3-1, Smim10l1, Nfxl1, Igfbp5, Folr2, Stxbp3, Foxc2,
Pkd1, Klf2, Pdlim1, Crip2, Cavin3, Arhgef10, Huwe1, Rpl13a, Mfap4, Fgfr1, Lama2, Loxl1, Map2, Ankrd35, Cald1, Sfr1, Parva, Hspa9, Rps28, Ccn2, Hint1, Tuba1a, Ddr2, Ybx3, Plekhg5,
APOBEC3H, Fkbp10, Galnt18, Csnk1g3, Per1, Prss23, Rab6b, Mtif2, Nmnat2, Pou2af1, Mxra8, Rcn2, Tm4sf1, C1qb, Coro2b, Fxyd3, Btbd3, Nid1, Abi3bp, Sh3d19, Fundc2, Hfe, Nr1d2, Arhgap21, Themis,
Penk, Fam135a, Bgn, Entpd2, Samd4, Specc1l, Myof, Tcf7l2, S1pr1, Prrx2, Fxyd2, Prrt4, Col5a2, Gpc6, Tmem37, Gclc, Tmem64, Idh3b, Zap70, Rnf2, SPATA31F1, Cacng7, Ccn5, Tgfbr1, Clta,
Frmd6, Lamp1, Ikzf3, Ppp1r14a, Hic1, Nudc, Kif21a, Adamts5, Adamts1, Smo, Rps29, Lifr, Inhbb, Rps15a, Tnnt2, Itgb5, Ap1b1, Tex264, Pnma8b, Stbd1, Rps24, Cbfa2t3, Rpl38, Cd2, Cnpy2, Calr,
Ackr4, Vtn, Klf4, Atp2a2, Cdh11, Bltp2, Dhx36, Frmd4b, Hmgcs2, S100a4, Gadd45gip1, Hivep2, Aqp1, Ankrd50, Foxp1, Adgre1, Mst1r, Grb10, Rtn4rl1, Jph2, Mrps25, Lrp1, Slc2a10, Rbm39, Ppl,
Slc1a5, Fgf18, Ganab, Dynll1, Adgrl2, Dnajb4, Atp5mf, Fbn2, Tbx2, Gpr183, Rpl29, Birc2, Aplp2, Lims2, Igfbp7, Usp10, Il10ra, Spry1, Ehd2, Kif13b, Tshz3, Thy1, Tmem176a, Arglu1, Laptm4a,
Fzd2, Irf2bp2, Sgcb, Tagap, Hspe1, Ext1, Herc2, Plat, Luc7l3, Slc38a4, Fxyd6, Sox9, Smad6, HLA-DMB, Tenm3, Col4a4, Pappa, Erlec1, Dmxl1, Cpq, Asap2, Cpz, Kdg4, Rnase4, Cacybp,
Lpl, Nab2, Lrrc58, Pja1, ZNF248, Tgfb3, Cfdp1, Dlg5, Cavin2, Rbm25, Upp2, Ddx1, Mapk9, Slco2b1, Bach2, Zfp462, Sdc3, Srek1, Colgalt2, Ddrgk1, Dbn1, Abcf1, Mims1, P3h3, Aopep,
Cd3g, Plxdc2, Comp, Cd72, Tacr1, Myoz2, Cd2ap, Fbxl7, Rcn1, Tgfb1i1, Gxylt2, Sec31b, Col1a2, Steap3, Rpl35a, Pmp22, Pdia3, Cpsf6, Ahnak, Cd81, Spon2, Igfbp4, Mecom, Kcna5, Lmcd1,
Evc2, Tmem100, Itga4, Zfta, Tmem106b, Pard3b, Sesn1, Eif5b, Rnf187, Fabp4, Errfi1, Chpf, Slf2, IFI27L2, Cygb, Epn2, Dact1, Cd248, Fbn1, Col6a6, Kank1, Dhrs3, Htra3, Epb41l2, Arhgap18,
Sptbn1, Crybg3, Rpl27a, Mat2a, Fmo2, Trim35, Heyl, Ociad1, Tpst1, Cd55, Copb2, Fbln1, Lox, Tmem176b, Polr2a, Synm, Tek, Agpat4, Olfml3, Ctsw, Calu, Npc2, Fxyd1, Sdc4, Stard8,
Rufy2, Cxcl14, Coxfa4l2, Golga4, Arhgap31, Rpn2, Efemp1, Septin7, Adamts12, Atp8b1, Ctnnd1, Chad, Ltbp3, Sema4c, Clcf1, Pea15a, Dnajc10, Unc93b1, S100a16, Tafa5, Arf4, Prcp, Slamf7, Aif1, Kdm1a,
Dbndd2, Ddah2, Ergic1, Col6a1, Tmem106a, Uqcrb, Rpl22, Msi2, Rpl3, Ciao2b, Ccdc50, Tmem204, Krtcap2, Cd36, Serpinh1, Npdc1, Elk3, Mertk, Trerf1, Ankrd49, Pkn2, Pakap, Fam114a1, Fabp3, Col6a2,
Anxa5, Arhgef12, Dad1, Lhfpl1, Zfp385a, Fam20c, Cx3cr1, Amotl1, Bmp1, Ccl5, Dpep1, Dhx16, Mars2, Gpr153, Fez2, Thbs1, Taf15, Snx9, St3gal4, Gspt1, Ogn, Bmper, Dapl1, Lax1, Thbd,
Lmo7, Pgrmc2, Tgfbr2, Eda, Auts2, Zeb2, Rhob, Emcn, Dse, Rps11, Rps15, Hrct1, Mylk3, F2r, Trib2, Cox7a1, C1qa, Golgb1, Pheta2, Col4a2, Zfyve16, Gas1, Pcdhac2, Lrch2, Mfap2,
Hspa5, Ski, Mef2c, Filip1l, Crim1, Spart, Zbtb20, Pdgfra, Ccdc136, Tmem45a, Prkab2, Plac9, Ifngr1, Stard13, Oxr1, Cav1, Mdh1, Ubfd1, Ctsf, Tceal9, Tnfsf12, Ap2a2, Mall, Ophn1, Txndc5,
Tm9sf3, Acp5, Thap2, Oxsr1, Rps5, Gata6, Tusc3, Pcdhgb4, Ring1, Ccl19, Ormdl3, Timp3, Art3, Spred1, Fbln5, Rps25, Rasgrp3, Agpat3, Ptprf, Gas6, Serpinf1, Gpx3, Tspan3, Wtip, Cerk,
Hmg20a, Rdx, Cd48, Golph3l, Fam133b, P4hb, Col14a1, Tubb2a, Rpl15, Hsd17b12, Pde4a, Ptpro, Clmp, Pnisr, Fndc1, Rbmxl2, Gtf2i, Nav1, Oat, Slit3, Rab3il1, Clip3, Clic4, Xirp2, Pi16,
Col4a1, Sh3bgrl, Rpl36a, Rpl36al, Fubp1, Pros1, Phldb1, Lgi4, Gli2, Gimap4, Ptms, Sdc2, Ptprcap, Gnas, Ndn, Hnrnpa1, Kitl, Ckb, Stab1, Gfer, Ak1, Mindy4, Khdrbs3, Ltbp4, Cdk14, Adgrg6,
Ms4a14, Atp5mc1, Itgb1, Tmed9, Rps2, Ubn2, Lamc1, Ctsl, Rps23, Sparcl1, Meox1, Vps41, Ahcyl1, Prkca, Zfp90, Rps18, Cdkn1a, Metap2, Leprot, Crlf1, Sod3, Abca1, Pcdh18, Cttnbp2nl, Copa,
Abhd14b, Tbrg1, Gata3, Supt16, Tars1, Dctn5, Wwp1, Ackr2, Atp9b, Arl1, Tppp3, Bicc1, Emp2, Ndrg2, Fap, Ddah1, Tmem86a, Pcm1, Cldnd1, Vcan, Plk2, G3bp1, P2ry6, Rftn1, Gramd2b,
Lrp3, Rgs10, Ecm2, Rps4x, Adamts15, Ccdc6, Dusp8, Creb5, Polr3d, Ets1, Pi15, Gzmb, Hand2, Ust, Stmn4, Atosa, Rpl23a, Fcgrt, Fads1, Lrrn2, Tspyl2, Foxn3, Glg1, Bcl2l1, Ostn,
Scn7a, Olfml2b, Sh3pxd2b, Adm, Efhd1, Grn, Eef1d, Serinc1, Ppp1r14b, Gpx7, Insyn1, Cldn5, Eif4g1, Rras, Zdhhc1, Rpl23, Wasl, Tspan12, Flt4, Rpl6, Chd3, Lum, Ccl17, Akr1b1, Nsmaf,
Cd3e, Klf15, Rpl39, Tns1, Cxcl16, Hsp90ab1, Ccdc3, Fmo1, Ltc4s, Pkn1, Tceal3, Papss2, Cyth3, Hnrnpa3, Fndc3b, Sema6d, Uap1, Ccdc71, Pofut2, Mfap5, Larp1, Rpl30, HLA-DMA, Chd6, Col6a3,
Col8a1, Cxcl12, Fcrl2, Nfix, Colec12, Sqstm1, Mrps16, Dchs1, Antxr1, Rpl17, Phlda3, Asph, Slc29a1, Hdlbp, Tulp4, Mia3, Cd83, Cltb, Sult1a1, Dhx29, Nars1, Ptn, Ide, Csde1, Rcn3,
Gucy1b1, Tbx20, Flywch1, Cyb561, Thra

Down-regulated or lower (933):
6430548M08Rik Abca13 Abca7 Abcd2 Abhd5 Abtb1 Acap1 Acbd5 Acod1 Acsl1 Actb Actg1 Actn1 Actr10 Actr2 Actr3 Adam22 Adam8 Adgrg3 Adipor1 Adora1 Adpgk Adss1 Agap1 Agl
Agpat2 Agps Agtrap Ahdc1 Prg3 Ak2 Akap13 Alas1 Aldh2 Aldh3b1 Aldoa Alg11 Alg13 Alox5 Alox5ap Amer2 Ankrd13a Ankrd22 Ankrd33b Ankrd44 Anp32b Anxa1 Anxa11 Anxa2 Anxa3
Ap1s2 Apbb1ip Apobr Aprt Aqp9 Arap3 Arfgef1 Arg2 Arhgap15 Arhgap25 Arhgap30 Arhgap45 Arhgap9 Arhgdib Arid3a Arln Arpc1b Arpc2 Arpc3 Arpc4 Arpc5 Arrb2 Arsg Asb7 Asdurf
Asl Asprv1 Asxl1 Atf7ip Atg101 Atg3 Atg7 Atp11b Atp2c1 Atp5pb Atp6v0c Atp6v1b2 Atp6v1g1 Atp8a1 Atp8b4 Atrn Atxn10 Atxn7l3b Azin1 B4galt3 B4galt6 Baz1a Baz2b Bbln Bcl6
Bhlhe41 Bicd1 Bltp1 Bmp2k Braf Brd2 Brd4 Bst1 Btg2 C5ar1 C5ar2 Ca12 Cacna2d3 Cadps Calb1 Capg Capn1 Card9 Ca3 Cask Casp3 Cbfa2t2 Cbl Ccdc125 Ccdc126
Ccdc184 Ccdc63 Ccdc85c Ccdc88c Ccnd3 Ccnl1 Ccno Ccpg1 Ccr1 Ccrl2 Cd14 Cd24a Cd300lb Cd300lf Cd33 Cd3d Cd44 Cd52 Cd53 Cd84 Cd9 Cdc14a Cdc42 Cdc42ep3 Cdc42se1
Cdc45 Cdca8 Cdk11b Cdk2ap2 Cdk6 Cdkn2d Cds2 Cebpe Cep128 Cep19 Cep290 Cep44 Cep85l Cers6 Cfp Chd7 Chi3l1 Chp1 Chpt1 Chst15 Cib1 Cib2 Cisd3 Ckap4 Cks2
Clasp1 Cldn19 Clec12a Clec4d Clec4e Clec5a Clec7a Cln3 Cmc2 Cmip Cmtm6 Cmtm7 Cmtr1 Cnn2 Col4a3 Comt Cop1 Coro1a Cotl1 Cox17 Cox7a2 Cpeb2 Cpeb4 Cpne2 Cpne3
Cpne9 Csf2rb Csf3r Csmd2 Cspg5 Csrnp1 Ctcfl Scp2 Ctnnbip1 Ctsd Ctsg Cxcr2 Cxcr4 Cyb5r1 Cyba Cybb Cyfip2 Cyrib Dach1 Dazap2 Ddhd1 Ddn Ddx23 Ddx3x Degs1
Dennd3 Dgat1 Dgat2 Dgkg Dgkh Dhdds Cit Dhrs7 Dhrs9 Dhx40 Diaph1 Dlst Dmgdh Dmtf1 Dmxl2 Dnah14 Dnah8 Dnaja1 Dnajb1 Dnm3 Dock10 Dock5 Dock8 Dok3 Dpf1 Dppa2
Dram1 Dstn DYNLT2 E2f2 Edem1 Efna5 Egr1 Eif4e Eif4g2 Eif5 Eif5a Elane Eloa Emilin2 Eml2 Epb41 Epha1 Ermap Ero1a Ethe1 Evi2b Fam107b Fam111a Fam204a Fam222b
Fam32a Fanca Far1 Fbrs Fbxl18 Fbxl5 Fbxo33 Fcer1g Fcna Ferry3 Fes Fgd4 Fgr Fhip1b Fhip2a Fhl3 Fign Fis1 Flna Flot2 Fmnl1 Fndc5 Fosl2 Fpr1 Fpr2
Frrs1 Fry G6pdx Gabra2 Gadd45a Gadd45b Gadd45g Galnt17 Galntl6 Gapdh Gca Gcnt1 Gcnt2 Gfod1 Ggt5 Glipr1 Glipr2 Glrx Gmfg Gmip Gnai2 Gnai3 Gnaz Gnb2 Gng12
Gng5 Gpatch2 Gpd2 Gpr3 Gpr84 Gpsm3 Gpx1 Grb2 Grina Grip2 Grk2 Grk6 Gsap Gsdme Gtf2ird2 Gsr Gyg1 Gys1 H2az1 H3-3A Hacd4 Hcar2 Hck Hcls1 Hdac4
Hdc Hectd1 Herc6 Hgsnat Hhex Hipk1 Hk3 Hkdc1 Hlx Hmgb2 Hmgn2 Hnrnpc Cpd Hook3 Hoxc4 Hp Hsd17b2 Hsf2 Hsp90aa1 Hspa1a Hsph1 Hvcn1 Ier2 Ier3 Ifnlr1
Igf1r Igf2bp2 Igsf3 Igsf6 Ikzf1 Il17ra Il18rap Il1b Il1r2 Il1rn Il23a Il36g Inhba Ints12 Ints6 Ints6l Ipcef1 Iqgap1 Iqsec1 Irag2 Irak3 Irak4 Itgam Itgb2 Itpr1
Itprip Jaml Junb Katnip Kbtbd7 Kcnj2 Kctd20 Kdm6b Kdm7a Kit Klf10 Klf5 Klf6 Klhl12 Klhl2 Klhl3 Klhl31 Klhl32 Klhl9 Klkb1 Kmt5a Lamp2 Lamtor4 Lasp1 Lbr
Ldha Lgals3 Lgi1 Limd2 Lims1 Lin28a Litaf Lmnb1 Lmo1 Lmo4 Lmtk2 Lpcat2 Lratd1 Lrch4 Lrfn1 Lrg1 Lrp4 Lrrc8d Lrrfip1 Lrrfip2 Lrrk2 Lrtm1 Lsm12 Lsp1 Lst1
Lta4h Ltb Ltb4r1 Ly75 Lyn Lyst Macir Macroh2a1 Mafg Man2b1 Map1lc3b Map2k3 Map2k4 Map3k3 Map3k5 Gck Map4k2 Mapk13 Mapk14 Mapk3 Mapkapk2 Marchf6 Marchf7 Marcksl1 Marf1 Mark2
Max Mbd2 Mboat7 Mc1r Mc5r Mcc Mcemp1 Mcl1 Mctp1 Mctp2 Mcu Mdk Mdp1 Med13l Megf9 Mettl9 Mfsd6 Mgam Mgll Mgst1 Mgst2 Micu3 Midn Milr1 Mindy1
Mki67 Mkln1 Mkrn1 Mlst8 Mmp25 Mmp8 Mmp9 Mocos Mpc2 Mpg Mpl Mpo Mrpl33 Msl1 Msra Msrb1 Mterf3 Mtus1 Mvb12b Mxd1 Mxi1 Myb Mybphl Myd88 Myh9
Myl12b Myl6 Myo1f N4bp1 Nadk Nanos1 Nbeal2 Ncam1 Ncf1 Ncf2 Ncf4 Nckap1l Ncoa4 Ncor1 Ndel1 Ndrg1 Ndufb7 Nek6 Neurl1a Nfam1 Nfe2 Nfkbia Nfkbid Nfkbiz Nherf1
Nhsl2 Nin Nipal1 Nlgn1 Nlrp12 Nlrp3 Nmd3 Nopchap1 Nos1ap Notch1 Notch2 Npepps Npffr1 Nr4a1 Nrg1 Nt5c2 Nt5e Nudt4 Numb Nup98 Oas3 Oaz1 Ogdhl Ogfrl1 Olfm4
Olr1 Opa3 Oprl1 Or2b11 Or4k5 Orai1 Orai2 Oser1 Ostf1 Ovgp1 Padi3 Padi4 Padi6 Paip1 Pak2 Palld Pag1 Pard3 Parvg Pax8 Pbx2 Pbxip1 Pcf11 Pde6a Pdzd8
Pecam1 Pfkfb4 Pfn1 Pgam1 Pgd Pgk1 Pgls Pglyrp1 Phactr2 Phf20l1 Phkg1 Phkg2 Phospho1 Picalm Pigb Pigq Pik3cd Pik3cg Pilra Pim1 Pkm Pak1 Pla2g7 Plac8 Plaur
Plbd1 Plcg2 Plek Plp2 Plppr3 Plxnc1 Pnkp Polg2 Polh Polr1a Pou6f1 Ppm1m Ppp1ca Ppp1cb Ppp1r12a Ppp1r16b Ppp1r2 Ppp1r3b Ppp1r3d Ppp2ca Ppp2r5a Ppp3ca Pram1 Prdx5 Prelid1
Mbp Prickle3 Prim2 Prkcd Prkd3 Prmt5 Prok2 Prokr2 Prom1 Prr13 Prr15 Prr19 Prss51 Cap1 Prtg Prtn3 Pstpip1 Ptafr Ptbp3 Pten Ptpn6 Ptprc Ptpre Pxn Pxylp1
Pygl Qsox1 R3hdm4 Rab11fip1 Rab27a Rab31 Rab32 Rab44 Rab5if Rab7 Rabgap1 Rac2 Rad17 Rap1b Rap2c Rapgef6 Rasa2 Rasgrp2 Rasgrp4 Rassf3 Rassf5 Rbm3 Rbm38 Rbpms Rcsd1
Rdh12 Relch Relt Resf1 Retreg1 Rfc2 Rflnb Rfx7 Rgl2 Rgs14 Rgs18 Rgs19 Rgs2 Rhog Rhou Rin3 Riok3 Ripor2 Rlf Rnaseh2a Rnaseh2c Rnf115 Rnf130 Zfp36 Rnf144a
Rnf149 Rnf167 Rock1 Rogdi Rpgrip1 Rps27a Rps6ka2 Rps9 Rtn3 Runx2 Rybp S100a11 S100a6 S100a8 S100a9 Samd8 Samd9l Samtor Sass6 Sbno1 Sbno2 Scand1 Scnn1a Sde2 Sec11c
Sec61a1 Selenon Sell Selplg Sem1 Sephs2 Septin5 Serp1 Sertad1 Sfxn5 Sgms1 Sgms2 Sh2d3c Sh3kbp1 Sidt2 Sik1 Sirpa Skap2 Slbp Slc16a3 Slc22a15 Gda Slc25a37 Slc27a4 Slc2a3
Slc30a9 Slc31a2 Slc35a5 Slc39a2 Slc40a1 Slc66a2 Slc6a1 Slc6a20b Slc6a6 Slc71a2 Slco4c1 Slitrk2 Slpi Smg7 Snrnp40 Soat1 Socs3 Sod2 Xdh Sorl1 Sos2 Spaar Spata13 Spc24 Spi1
Sqor Srgn Sri Srpk2 Ssh1 Ssh2 St3gal5 Stard5 Stat3 Stat5a Stk17b Stk26 Stk4 Stmn1 Stox2 Stx11 Stxbp2 Sun2 Svil Svip Syk Syne1 Syne2 Syt11 Tada1
Tafa4 Taldo1 Tbata Tbc1d2 Tbc1d23 Tbc1d2b Tbc1d8 Tceanc2 Tecr Tesk2 Tfap2a Tfdp1 Thg1l Tirap Tkt Tle3 Tlr2 Tmbim6 Tmc4 Tmcc1 Tmem154 Tmem170b Tmem216 Tmem38b Tmem40
Tmem87a Tmem88 Tmsb4x Tmx4 Tnfaip3 Tnfaip8 Tnfrsf1a Tnfsf13b Tnrc18 Tnrc6b Tob1 Top2a Tor1aip1 Lcp1 Tpd52 Tra2a Trem1 Treml2 Trib1 Trim2 Triobp Trip4 Trmt2b Trp53inp1 Trp53inp2
Trpm2 Tsc22d4 Tspo Tspoap1 Ttc7 Ttll3 Tuba1c Tug1 Tut7 Twf2 Txn1 Txnl4b Tyrobp Uba2 Uba6 Ube2c Ube2d3 Ube2h Ucp1 Ugt8a Uhrf1 Umad1 Unc119 Unc13d Upp1
Usp26 Usp32 Vamp5 Vamp8 Vasp Vav1 Vcam1 Vcl Vps54 Vrk1 Vsir Was WASHC2C Wdr1 Wdr26 Wsb1 Xpo6 Xylt1 Zbtb42 Zbtb7b Zdhhc18 Zdhhc3 Zfp414 Zfp516 Zfp622
Zmat2 Zmpste24 Znrf1 Znrf3 Zranb1 Zyx

Study: GSE147834
